Organism: Homo sapiens
Source: Enrichr library Sciplex Drug Perturbation Signatures 2025
Set type: genes differentially expressed after treatment with a drug or compound
Resource: https://jaspar.elixir.no/

Up-regulated or higher (500):
ASAP1, SLC25A1, JAK1, ANKRD27, EXT1, ZFP64, DYNC1H1, SERF2, CLTC, CLDN4, NEDD1, CTTN, ESR1, KCNJ3, KDM2A, HS6ST1, BRD2, EMC3, EEF1A2, TBC1D9, ADGRL1, CERS6, KRT18, GNB1, OSBPL10,
AP2M1, THRAP3, YBX3, SNRNP200, ARID2, DNAAF5, PEDS1, BUB1, ERBB4, TMED10, EEF2, DCP2, TCF3, CD151, CHLSN, MGME1, RPL7, GNAI3, RPL13A, HELLS, MARK3, GALNT1, SPINT2, ABL1, SLC25A39,
H1-10, PDAP1, ZNF710, RHPN2, CACNA1D, MAVS, PSMD14, RFX1, DEK, RAD21, CAMSAP2, SLC4A7, ASTN2, SSBP2, RNFT1, ARFGEF1, H2AZ1, MKI67, GPR137C, CTNNB1, TACC2, GPBP1, RPL32, SETD5, CTSD,
NEO1, EIF4G1, RHOBTB3, MGP, TTF1, AHCTF1, NCOA4, ROCK2, APOLD1, KPNB1, NCOA6, PCED1B, SYTL2, ATG7, GTF3C1, FAM168B, CBX5, SETD1B, INTS6, APPBP2, ST3GAL1, DAD1, MANBA, PPP6R3, SEPHS2,
TPX2, NSMCE2, SMURF2, KMT2C, KLHL22, ENOPH1, UBAP1, SMAD3, VIRMA, USP4, LCLAT1, IQGAP1, PACS1, PDIA5, APOD, NF1, RPL5, PSMA7, PHF20, HP1BP3, AKAP1, NUP107, ACTG1, FAF2, VEZF1,
ANKRD28, BCAS4, PSMD2, CUTA, MYO1B, DMWD, ELOVL7, SFSWAP, NGLY1, PGR, PTPRE, SQSTM1, B3GLCT, ACTN4, QSER1, EZH2, HSPA8, TMEM64, COPB2, CENPE, CNOT10, ADAR, CHCHD3, IARS1, INPP5K,
PPDPF, ARHGEF3, PPP3CA, ALG8, TJP1, TFAP2C, MED12, VAC14, DYRK1A, SET, GATA3, EPHA6, DTNA, PCM1, MTG2, CDK12, CCDC170, PLOD3, TCFL5, USP32, BIRC6, KPNA2, SMIM44, MELK, NAV1,
YWHAB, SLC7A5, SPG11, CAND1, RTN4, RDX, TTC1, SFXN1, HSPD1, UIMC1, WWC1, ZNF217, MTMR4, PWWP2A, ZNF609, GRINA, HERC1, CDC50A, SLC39A6, ZNF106, ASAP2, SURF4, ATF7IP2, LARS2, MTUS1,
MFSD8, TUBA1B, HNRNPA2B1, PKN2, P3H4, PITPNC1, CIAO1, RFWD3, ARTN, TNRC6A, THOC1, TMPO, PPP1R12B, YY1, CGAS, WAC, TRIM33, UBE2Q1, PPP6R1, RPS6KB1, PPP1R12A, BAZ1A, RPS11, LRSAM1, CDC37,
WWOX, GSE1, MB21D2, CTDSPL2, GFPT1, RAB6A, HACD2, DNAJC1, PREX1, NBEA, UBE4A, CHD4, NPRL3, SARS2, PDPR, PHLPP2, PCSK6, COA1, OCLN, TRAF3, S100A10, MTHFD1, NT5C2, PGPEP1, CD63,
TBC1D8, GPR107, XPO1, PPP2R5E, TNPO1, OPA3, ATP6V0A1, PRKCA, TET3, RPL6, SLC19A2, NSD2, SUMO2, CCNI, DCTN5, PDXK, UBE2R2, COL18A1, CENPB, CFLAR, EIF4G2, ASXL2, MYO9A, SETDB1, ALDH1A2,
NCKAP1, ACOT7, MAN2C1, DIAPH1, TMOD3, RNPS1, SETD2, CUL1, TASOR2, UBL4A, PRKDC, PRPF8, SEC31A, EIF4G3, GOLGA3, UBAC2, FGD4, POTEF, PDXDC1, ZBTB11, TPD52L1, SULF2, CCT5, P4HB, TP53BP1,
TOB2, EIF4B, RNF10, CLIP1, PAN3, TNKS2, KDELR1, SNX14, NOL11, PSME4, RABL6, PBRM1, ZNF107, RRBP1, DDX5, WDFY3, MMADHC, GARNL3, FBXW11, SF3B2, TBC1D9B, PHIP, DCTPP1, PAXBP1, CAPN7,
SPIDR, RPL35, ZFAND3, BCAS2, PICALM, LMAN2, B3GALNT2, KIF14, VTI1A, SPG7, CLSPN, ILKAP, POGZ, PLXND1, MIA2, TPRN, ITGB5, ARMC9, SLC25A2, NEK7, MED13, GAPDH, PBX3, REV1, NOL10,
RPL30, GANAB, HSPH1, THOC7, ENTREP1, DCAF11, AMBRA1, SEPTIN9, TPR, SRRM2, ZNF804B, XYLT1, UBE2O, AUTS2, TOB1, LSM14A, TUBB4B, GAPVD1, EIF2AK1, EYA2, TBC1D22A, PIP5K1A, BSG, TBCD, CCDC117,
RMND5B, RET, TMF1, SUGP2, NDUFV3, KMT2E, TRIM37, PSMD12, TMEM87B, PRKAR2A, LSG1, APBB2, MAP2K5, KAZN, USP48, GPATCH2L, ABLIM1, PTPN13, PPP6C, WNK1, ABCA12, KTN1, MMP16, NSD1, PSMD6,
PCNT, SGPL1, LPIN2, BAZ1B, USP33, SERBP1, MBNL2, ATP5MG, STK10, GNAS, PRKG1, CAB39, NPAS3, FLNA, SLC12A2, USP1, TENT5A, FBXW7, FAU, ZHX3, RPL18A, SHANK2, SKA3, GFRA1, HADHA,
LETMD1, SNX3, PUF60, BRIP1, MTOR, STARD13, RILPL1, RBM3, KRT8, PHAX, CHORDC1, RPL7A, ACSF2, RAD23B, ARF4, BRD10, NRP1, BPTF, MFSD11, PIP4K2A, HDLBP, DDB1, IDE, FBXO11, ATP5F1D,
RAD51C, ARL6IP1, ARF1, HNRNPD, YTHDF2, SYAP1, HMGN1, MAST4, CALR, HSP90AA1, ZMYND11, ATP2A2, RABEP1, RYK, UBQLN1, CC2D1A, NAA25, RPL37, ATXN7, ATP2A3, PRRC2C, GEMIN5, TAPBP, TEX2, PSMA4,
USP15, TM9SF4, SLC71A2, SLC20A2, QRICH1, CFAP97D1, ARHGAP5, ERC2, TPI1, PUM3, ARRDC1, SLC30A5, PANK3, RAB11FIP1, UBR5, MYL12A, SLC25A43, MACROD2, NCAM2, ATP6V1G1, LGALS12, DLGAP5, AKAP11, KRT19, PAPSS2

Down-regulated or lower (498):
ABHD2, ACACA, ACAD10, ACBD6, ACSS3, ACTR2, ADAMTS19, ADGRG6, AGAP1, AGO2, AGO3, AHNAK, AIG1, AKT1, ALCAM, AMFR, ANAPC16, ANKLE2, ANKRD17, ANKS1B, ANXA4, AOPEP, AP2B1, ARB2A, AREG,
AREL1, ARFGEF2, ARHGAP10, ARHGAP11B, ARHGAP26, ARHGAP35, ARID1B, ARID4B, ARL15, ASCC1, ASPM, ATAD2, ATF7IP, ATP11C, ATP2B1, ATP5F1E, ATP6AP1, ATRAID, ATRNL1, ATXN1, ATXN3, ATXN7L1, AVL9, B4GALT1, BAZ2A,
BCL2, BICDL1, BLTP1, BMP7, BMPR1A, BMPR2, BOD1L1, BRMS1L, BTBD2, BTBD7, BTBD9, BTRC, CA4, CADM1, CALCR, CAPN8, CCDC125, CCDC57, CCNF, CCSER1, CCT7, CD47, CDK19, CDKAL1, CDV3,
CDYL2, CELSR1, CENPP, CEP350, CHD1, CHD6, CHKA, CHPF, CLIC4, CLINT1, CLSTN2, CMSS1, CMTM4, CMYA5, CNKSR3, COMMD10, COP1, COPE, CORO1B, CRACD, CRIM1, CSDE1, CST3, CTNNA1, CXXC5,
CYP1B1, CYRIB, DCAF5, DCAF7, DCDC2, DDOST, DDX6, DHRS7B, DHX15, DIP2C, DIS3L, DLG5, DNAAF9, DNAH14, DNMBP, DOCK1, DPH6, DPP7, DPY19L3, DSPP, EAPP, ECD, EEA1, EEIG1, EHMT2,
EIF3A, EIF5B, ELAPOR1, EMCN, ENO1, ENOSF1, ENOX2, ERRFI1, ESYT1, ETV6, EVL, EVPL, EXOC4, EXOC6B, FAM117B, FAM120B, FBXO21, FERMT2, FGF12, FIS1, FNBP4, FOXO3, FOXP1, FRMD5, FUT8,
FXYD3, FZR1, GAN, GATAD2B, GFOD1, GLCCI1, GNGT1, GPATCH8, GPRC5A, GREB1, GRHL2, H2BC5, HDAC8, HEATR6, HECTD4, HECW2, HEXB, HNRNPK, HOMER2, HPCAL1, HS3ST3A1, HSPB1, ICE1, IDH2, IFI27,
IFI6, IFITM3, IMMP2L, INPP4B, INPP5F, INSIG1, IRS1, IRS2, IST1, ITGB1, ITPK1, IWS1, JARID2, KANSL1L, KANSL2, KAT6B, KDM2B, KDM4B, KIAA0319L, KIAA1217, KIAA1328, KIAA1549, KIAA1671, KIF13A, KLHL20,
KMT5B, KPNA3, KRT80, LAMTOR1, LAPTM4A, LARGE1, LCOR, LCORL, LDLRAD3, LGALS3BP, LIN52, LITAF, LLGL2, LMBR1, LMNA, LNX1, LRBA, LRCH3, LRMDA, LRP10, LRPPRC, LYPD6B, LYRM4, MAGI3, MALRD1,
MAML3, MAP3K20, MAP4K5, MAPK1, MAPK1IP1L, MAPK8, MAPK8IP3, MAPT, MARCHF6, MARF1, MAZ, MBD5, MBOAT2, MDM2, MIPOL1, MLEC, MMS19, MPP3, MRFAP1, MTDH, MTSS1, MUC16, MVD, MYO10, MYO1E,
MYO6, MYOF, MZT2B, NAPG, NBAS, NBEAL1, NCKAP5, NCOA1, NCOA3, NDUFAB1, NDUFC2, NECAB1, NEDD9, NFAT5, NHSL1, NPEPPS, NPNT, NRG3, NUDC, NUDCD3, NUMB, OTUD7B, PARD3B, PAWR, PBLD,
PDE8A, PDLIM5, PDSS2, PDZRN3, PHF14, PIEZO1, PISD, PKM, PKP4, PLEC, PLEKHA6, PLEKHA7, PLXDC2, PMEPA1, PNPLA8, POC1B, PPL, PPM1A, PPM1E, PPP1R13B, PPP4R3A, PRKAG2, PRKD2, PRKRIP1, PRLR,
PROSER2, PRPF6, PRPSAP1, PRRC2A, PRRC2B, PSMB1, PSPC1, PTEN, PTP4A2, PTPRG, PTPRK, PTRH2, PUM2, QKI, QPCTL, QTMAN, R3HDM2, RAB11FIP3, RAB3GAP2, RAB5A, RAD51B, RAD9A, RALGAPB, RALY, RBFOX2,
RBM47, RC3H2, RCOR1, REST, RFX7, RGS12, RGS3, RHEB, RMND1, RNASE3, RNF168, RNGTT, RPL12, RPL27, RPL35A, RPL38, RPLP1, RPLP2, RPRD1A, RPS10, RPS15, RPS18, RPS21, RPS27A, RPS29,
RPS3, RPS6KA5, RPSA, RSF1, RSRC1, RTN3, RTN4RL1, RXYLT1, RYBP, SAMTOR, SASH1, SCD, SCD5, SCUBE2, SDCCAG8, SDK1, SEC61A1, SECISBP2L, SEMA3C, SERINC1, SERINC3, SETX, SEZ6L2, SF3B4, SH3BP5,
SH3RF1, SHTN1, SIAH2, SIN3A, SLC12A9, SLC24A3, SLC25A24, SLC25A25, SLC2A10, SLC35E3, SLC35F5, SLC38A1, SLC38A2, SLC44A2, SLC9A7, SLC9A8, SLF1, SMIM14, SNX29, SNX6, SOAT1, SON, SOS2, SOX4, SPATS2,
SPOPL, SPTSSB, SRGAP1, SRP54, SRPK2, SRRM1, SRSF4, SSR4, ST8SIA6, STAT1, STRBP, STX12, STX6, SUPT6H, SYNE2, SYNGR2, SYT12, TANK, TAOK1, TAOK3, TARBP1, TBX2, TCF12, TCF7L2, TECPR2,
TENM3, TET2, TFF1, THOC2, THSD4, TJP3, TKT, TLK2, TM2D1, TM7SF3, TMBIM6, TMCC1, TMEM150C, TMEM164, TMEM87A, TMSB10, TOMM20, TOP1, TPM4, TPT1, TRAPPC12, TRIM26, TRIM44, TRIM56, TRIP12,
TRPM7, TRPS1, TTC28, TTC6, TUBB, TXNRD1, UACA, UBAP2, UBE2D3, UBL3, UBXN7, UNC45A, USP34, USP6NL, UTRN, UVRAG, VAMP2, VAV2, VAV3, VGLL4, VKORC1, VMP1, VPS72, VTA1, VWA8,
WASHC5, WBP1L, WDFY2, WEE1, WIPF1, WWTR1, XPO4, XPOT, YWHAZ, ZC3H8, ZCCHC7, ZDHHC12, ZDHHC7, ZER1, ZFHX3, ZFR, ZMYND8, ZNF33A, ZNF638, ZNF644, ZNRF1, ZSWIM5, ZXDC

Gene set: MCF7 STREPTOZOTOCIN 1ΜM 24H
